LJP006 MDAMB231 3H-torin-1-0.37
Homo sapiens, Enrichr library LINCS L1000 Chem Pert

Set type: genes differentially expressed after treatment with a drug or compound
Resource: https://clue.io/

Up-regulated or higher (58):
HBP1, XIST, NQO1, MLPH, SYNM, TPSB2, ATP9A, IRS1, SDC1, RIN2, IFI27, TFPI2, AMIGO2, CAV1, ALDH1A3, SPARC, CDKN1B, SRGN, GARRE1, LPAR6, BHLHE40, NRP1, VAV3, GPNMB, TOB1,
TFPI, NFIB, EMP1, GADD45B, MYC, MN1, CTNND1, TMEM204, ID1, MYL2, CTSK, SGK1, PHLDA1, ARL4C, CD52, IL1RN, MGLL, AGR2, JMJD1C, HLA-DPA1, FHL1, SOX11, ALCAM, KCNJ2, ANXA1,
CSF2RB, EPAS1, S100P, MAFF, FXYD3, IGHM, TYROBP, AHNAK2

Down-regulated or lower (27):
MAL, UCP2, PIR, FCGBP, AGT, DCLK1, LOC100505650, CDC25A, BEX3, MBP, RCAN1, CHI3L2, THAP11, GET1, LTF, RRS1, AKAP8L, PLP1, CLU, GRIA2, DNAJC12, CA1, FAS, CDKN2A, GAL,
NEFM, GPX3
